Gene list: Striatum RNA M44 Module (Floralwhite) PMID26900923
Species: Mus musculus
Database: Enrichr library HDSigDB Mouse 2021
Study: PMID:26900923
Set type: gene signatures collected for Huntington's disease research
Resource: https://www.hdinhd.org/

Genes (171):
Pamr1 Scube1 Vegfd Tmem145 Ly6g6e Neurod6 Grp Nwd2 Fezf2 Sqle Krt80 Syt17 Masp1 Col5a2 Bmp3 Serpinb9h Stx1a Fap Fam81a Rtn4rl2 Chrd Nr4a2 Frzb Adamtsl2 Ncald
Sulf1 Vip Pls3 Hs3st2 Coro1a Ipcef1 C1ql3 Sstr3 Padi6 Osr1 Myl4 Dhcr24 Prss23 Nxph3 Herc6 Rtn4r Tbata Col24a1 Cort Adam33 Tuba8 Adra2a Dmrt2 Nuak1 Tafa1
Chrm3 Emx1 Dkkl1 Pappa2 Psrc1 Lingo1 Arhgap25 Pcsk5 Slc25a22 Cdh24 Cbln2 Ccdc3 Dtl Slc30a3 Actl10 Boc Bdnf Cplx3 Clec18a Golga7b Sema4a Cdsn Tnnc1 C1qtnf1 Wnt10a
Twist2 Ccn4 Nptx1 Adcyap1 Pgm2l1 Myh1 Fxyd7 Serpinb8 Cckbr Col5a1 Mapk13 Ntng2 Ccn2 Hkdc1 Satb1 Gpc4 Wnt9a Satb2 Myh3 Camk1 Slc9a4 Myo1h Slc17a7 Efhd2 Nhlh1
Pkp1 Nfib Col23a1 Cd7 Bhlhe22 Fermt1 Sebox Prss22 Mapk11 Il17ra Col22a1 Lman1l Tmem132d Smoc2 Slc26a4 Col12a1 Cmbl Allc Lax1 Rapgefl1 Igfn1 Slc16a10 Ak5 Septin9 Npsr1
Crhbp Olfm1 Tbr1 Nmbr Prss12 Prss35 Lsp1 Rxfp1 Tpm3 Gfra2 Rspo2 Itprid1 Cck Serinc2 Ntn5 Otx1 Ube2ql1 Ccn3 Vxn Tox Rspo3 Gadd45a Neurod2 Tfap2d Sla
Htr3a Tmem40 Itga8 Ap2a2 Khdrbs3 Stmn1 Mef2c Glt8d2 Ovol2 Podn Fhl2 Stac2 Prdm8 Otop2 Mpped1 Sstr2 Frem1 Grm2 Fbln2 Rai14 Lypd6b
